PRKCA
Homo sapiens, Harmonizome dataset CM4AI KOLF21J CRISPRi Gene Perturbation Atlas

protein kinase C, alpha. Protein kinase C (PKC) is a family of serine- and threonine-specific protein kinases that can be activated by calcium and the second messenger diacylglycerol. PKC family members phosphorylate a wide variety of protein targets and are known to be involved in diverse cellular signaling pathways. PKC family members also serve as major receptors for phorbol esters, a class of tumor promoters. Each member of the PKC family has a specific expression profile and is believed to play a distinct role in cells. The protein encoded by this gene is one of the PKC family members. This kinase has been reported to play roles in many different cellular processes, such as cell adhesion, cell transformation, cell cycle checkpoint, and cell volume control. Knockout studies in mice suggest that this kinase may be a fundamental regulator of cardiac contractility and Ca(2+) handling in myocytes. [provided by RefSeq, Jul 2008] (NCBI Entrez Gene Database, 5578)

Set type: gene perturbation
Association: gene-gene perturbation associations by differential expression of gene A following perturbation of gene B
Measurement: gene expression by RNA-seq

Increased expression (244):
CDH5, PNMA5, TM4SF20, CCNB3, IL5RA, OR10A2, APLN, SKOR1, WT1, PAX2, SIGLEC9, MGAM2, ADIPOQ, CHRNG, SIGLECL1, LIPN, SERPINA11, SLC46A3, PRICKLE4, NANOS3, TMEM176A, CAMP, CD40LG, BATF, SSTR5,
LGI1, S100A9, SPINK14, CRYGA, B3GNT6, ATOH1, ACOT12, KCNU1, GPAT2, ARHGEF25, LGI3, PRSS36, TNFSF10, OTUD6A, FAM221B, THRSP, ADAMTSL5, F7, TNFRSF9, ZPBP2, RLN3, ACVRL1, PNLDC1, HTR6, COXFA4L3,
H2BC1, ERVW-1, ZAR1, LTB4R2, LOC124909439, C9orf43, SMPX, ADRB1, MYL10, UGT2B4, CCDC198, TBXT, OR9H1, SPMIP1, PNMA6F, REELD1, CTXND1, LY6L, ARMH2, DNAAF6, H2AC1, DEFB131B, GPR85, PABPC1L2B, OR2AT4,
CBLN3, HPR, TRIM67, SLFN14, OR2A5, HBA2, PIGZ, CCDC116, CST11, TMCO2, LRIT3, TAS1R2, MS4A13, CDKN2A, ESR1, MIP, GDF10, TLR9, NHLRC4, DNASE2B, ZIC4, MYBPHL, FAM9B, AKNAD1, CCL25,
PTPN20, PCDHGB4, ITGB7, VAX2, ITGB2, GFRAL, HEMGN, FCRL3, NTN5, ACKR1, EPX, TRIM29, OTOP3, EGR2, GNA15, PLA1A, ADAM7, CDH10, PRM1, MAB21L2, KLF1, CHI3L2, CDHR5, CXCR5, HHATL,
AQP4, GPR12, CST9, EDN3, HOPX, CA5A, LAMP3, CYP2C19, LPO, CLEC18B, ADAM18, IRX4, STRC, WFDC11, WFDC6, MAGEA8, GJC2, GOLGA8K, PDK4, MAGEA2B, NR2F2, SMCO1, FGF7, GPR149, DND1,
MMEL1, LRRC31, TCAP, TGM4, ORM2, SLC38A3, NYX, DNAH8, PGR, SERPINC1, BPIFC, DIO1, KLHDC8B, TCL1A, HRH4, TSEN34, CLIC4, NPLOC4, SCARF1, TAF6L, IQGAP3, XIRP2, FN3K, CRELD1, TRIB1,
ATP5ME, ERCC4, GVQW3, NACC2, E2F5, PLS3, RBX1, OPN1SW, TMEM81, MARCHF10, KCNK2, C19orf38, ELFN1, SCRT2, C16orf54, KLF4, ACP7, COL17A1, PYROXD1, ACSL4, PARK7, ZNF618, CCNA1, MYL9, CSAG3,
CLDN18, ACTN3, CIBAR1, DYNC2I2, MBD5, ZNF133, LRRFIP1, CEP295, C19orf85, HIP1, HAUS4, FAM163A, NFKBID, CPLX2, SPMIP4, TAS2R20, UGCG, TTC7B, PPP1R10, KCNH7, PRB3, SUMF1, GPR75-ASB3, ZNF738, HSD17B6,
FAM120A, THOC5, LAT2, BOC, TMEM106B, MAP2K1, RAB30, MTMR3, ACP6, GCNT2, SESN3, NUP42, ZNF486, SLC9D1, MOCS2, UST, FER1L6, TOP3A, SLC30A3

Decreased expression (139):
SMIM31, ASB14, KCNRG, LCN10, RAMP1, CCR10, ANXA1, HTR4, CCL5, ADIRF, HSPB2, BRDT, OPRK1, IL21R, PAX7, PROB1, MRPL53, CFAP100, MINAR2, AANAT, PXDC1, ABHD15, PGA5, CYP2F1, SPDYE6,
OVGP1, SRL, GJA9, CD96, ASB15, P2RY13, FLRT3, PTPN22, CIMAP1D, THBD, KISS1, HSD11B1, UBXN10, SFRP4, TMEM200B, FCRLB, UPK1B, MAP1LC3B2, IQUB, COA6, STARD5, LIG4, SLC22A17, TEFM, PABPC4,
VASN, FBXO7, MYOZ1, CCDC167, TRAM1L1, ANKS3, DPYS, PYGO1, RBM20, LRRC42, CHMP4A, SLC4A3, HK2, GTF3C2, PHLPP1, MMP17, ZNF33B, SASS6, FDFT1, LRCH4, NPIPB11, BMP8A, NSUN2, HBS1L, TSLP,
CCDC170, WNT5B, AGMO, NOTCH4, SYCP1, PCDHGA8, SATB1, CDC20, DPEP1, PRDX2, HNRNPA0, NBPF19, TRIM9, MYO5B, NEURL2, PKLR, RFWD3, IGSF9B, CFL1, VDAC1, CGGBP1, SAMSN1, CRIP1, STEAP2, IFT54,
CACNA1F, CLUH, TMEM230, FUCA1, LRGUK, CBY1, ADPRHL1, PRKCA, KMT5A, GNG2, MAK16, GCC1, BNIPL, FCSK, RPS14, OCIAD2, NELFB, TMED8, NR1H3, TMEM87B, TWIST2, PSMB10, SMARCD1, PHTF1, DOK1,
LLPH, UQCRH, GCN1, JAKMIP1, AQP11, RPL39L, FCHO1, ZNG1B, NUDT16, SLCO2A1, EXOC3L2, MLKL, GLIPR1L1, NDUFB10
